Organism: Rattus norvegicus
Source: Enrichr library TG GATES 2020
Set type: genes differentially expressed in rat or human cells and tissues after a compound
Resource: https://toxico.nibiohn.go.jp/english/

Genes (51):
Kank2, COX20B, Cdc50b, Klf2, Impa2, Otulinl, Ptpn4, Spp1, Vldlr, SMS-PS, Tsc22d4, Hs6st1, Als2cl, Ufl1, Gstt3, Pcsk5, Resp18, Pla2g2a, Fam151b, Isg20, Gnat1, Thrb, Hamp, Rad23b, Cmc1,
Cyp4v3, Tram1, Zswim6, LOC501038, Cpb1, Sltm, G0s2, Slc6a9, Actn1, Plcb4, Tcf7l1, Ubn1, Cgn, Igf2bp3, Vnn1, Rbm39, Spink1, Ccdc77, Rhbdl3, Cxcl13, Cyp7a1, Id2, Hdc, Emsy, Acot3,
Pex11a

Gene set: 6hr ranitidine
